# CPC006 SW620 6H-BRD-K17140735-11.1

Organism: Homo sapiens
Source: Enrichr library LINCS L1000 Chem Pert
Set type: genes differentially expressed after treatment with a drug or compound
Resource: https://clue.io/

Up-regulated or higher (134):
AAK1, AASS, ABI2, ACTG1, ADH5, ADIPOR1, AKR1C3, ALDH9A1, ALDOA, ALX1, AP1M2, AP2S1, AQP1, ARHGEF3, ARID4B, ARID5B, ARPC2, ASIC2, ASPN, ASRGL1, ASXL2, ATG9A, ATP2B1, AZGP1P1, BAP1,
BATF, BBS4, BLTP1, BTBD3, C1QA, C1QB, CACNG4, CACNG5, CAPN10, CAPZA2, CASQ1, CAV2, CCDC106, CCDC81, CCDC91, CCHCR1, CCL25, CCR9, CCT8L2, CCZ1, CD163, CD8B, CDC40, CDC45, CDH3,
CELSR1, CEP76, CHRNA3, CLBA1, CLEC1B, CLPX, CMAS, CNOT8, COG7, COL1A1, CPD, CREB3L1, CTBP2, CYLD, DNAI2, DNASE1L1, DNTTIP2, DSG2, DUSP22, EBAG9, EBP, EIF4B, EPOR, ESR1, F7,
FAIM, FAM149B1, FBXL12, FGF5, FOXM1, FRMPD1, GABRB3, GYS1, H2BC8, H4C4, HEBP1, HEMK1, HLF, HLTF, HNF4G, HOMER2, HRC, HSD17B11, IGHMBP2, IL15, IL6ST, INF2, ITGA4, IVNS1ABP, JPT2,
KARS1, KBTBD2, LAMB4, LHX2, LOXL3, LSM14A, LST1, MAGI2, MRPS16, NAXD, NOP16, NOTCH1, NPHP4, P4HTM, PKP3, PLCE1, PLSCR2, POLR3G, POP4, PPIL2, PPP2R1B, PTK2B, PUDP, RBMX, REEP5,
SH3BP5, SLC29A1, SLC30A10, SMC1A, SPACA9, TCERG1, TNFAIP8, TSPAN3, ZNF329

Down-regulated or lower (101):
GPD2, STAT5B, GCNT3, TNIP1, GOLGB1, CACNA1I, RAB31, DDX19A, GPAA1, SMG7-AS1, IPO7, CDKN1C, EP300, CACNB1, HUS1, TIMCC, TSKS, APOE, DDX49, CTTN, BABAM2, ADAMTS7, C1orf56, ABHD6, GATA3,
CLCNKB, CALCRL, FAM135A, SESN1, MYBL2, CYP1A1, SGF29, JMJD7, ERCC5, PFKL, DPF2, HS3ST1, ACOX1, LPGAT1, CRK, GABBR1, KAZN, DUSP1, CPOX, CD81, IGF1R, EED, COPB2, HPCAL4, RAB27A,
BCL7A, GFPT1, NALF2, ARL6IP4, QTGAL, ATXN7L1, NTRK2, ERG28, CASK, CNPY2, BCAT2, CRB1, SKP1, HUNK, TOR1A, FHL1, ARHGAP25, ST7, BMP15, OGDH, AOAH, TRIB1, ZNF132, RPL39L, FGA,
SLC1A1, ANKRD12, CLIC3, CLN3, ADK, ARHGEF6, ATP6V1E1, AP3S2, CNTLN, ALX4, CDK16, CEP104, GP2, NCOA3, BAZ1B, ABHD5, GM2A, GINS1, FKBP4, NRG1, CALU, CD40, CBFA2T2, ARFIP1, BMP3,
CASKIN2
